Gene set: Yersinia enterocolitica_mouse_bone marrow-derived macrophages_GDS1465_microbe:30
Species: Mus musculus
Database: Enrichr library Microbe Perturbations from GEO
Study: GDS1465
Set type: genes differentially expressed after infection
Resource: http://www.ncbi.nlm.nih.gov/geo/

Up-regulated or higher (334):
1200015M12Rik, 1200016E24RIK, Aopep, C9orf72, 3930401B19Rik, A630072M18Rik, Abracl, Acod1, Actr3, ADSS, AI504432, Ankrd33b, Anpep, Anxa1, Apoa4, Arf4, Arid5a, Arl4c, Atf3, Atp6v1a, Atrip, B3gnt2, Bach1, Basp1, Bcl10,
Bcl2a1d, Bgn, Bhlhe40, C5ar1, C78513, Casp4, Ccl12, Ccl2, Ccl3, Ccl4, Ccl5, Ccl7, Ccl9, Ccn2, Ccnl1, Ccrl2, Cd180, Cd274, Cd44, Cd86, Cdkn1a, Cdt1, Cebpb, Cflar, Cfp,
Ch25h, Cited2, Clec4e, Clec7a, Clic4, Clint1, Cln5, Cln8, Cmip, Cmpk2, Col1a2, Colec12, Cpeb2, Cpeb4, Csf1, Ctsl, Cxcl1, Cxcl10, Cxcl11, Cxcl2, Cybb, Cyp1b1, Dab2, Daxx, Ddit4,
Ddx5, Degs1, Dennd5a, Dnajb4, Dusp1, Dusp16, Dusp2, E430024C06RIK, Egr1, Egr2, Ehd1, Ehd4, Eif1, Ell2, Emp1, Errfi1, Esm1, Ets2, Etv3, Evi2a, Fabp5, Fbxo11, Fbxw11, Fem1b, Frmd6,
Furin, Fyb1, Gadd45b, Gas6, Gbp2, Gbp2b, Gbp3, Gbp7, Gch1, Gem, Glipr1, Gm10268, Gm13363, GM19420, GM2397, Gm3150, GM3601, Gm7334, Gm9706, Gna13, H2-Q7, H3f3b, Hal, Hcar2, Helz2,
Hilpda, Hk1, Hk2, Hmga1b, Hpgds, Hsp90aa1, Hspa5, Id2, Ier2, Ier3, Ier5, Ifi202b, Ifi203, Ifi205, Ifi44, Ifi44l, Ifi47, Ifih1, Ifit1, Ifit2, Ifit3, Ifitm3, Ifnb1, Ifrd1, Igsf6,
Igtp, Ik, Il10, Il15, Il17ra, Il1a, Il1rn, Il6, Iqgap1, Irf1, Irgm1, Irgm2, Irx3, Isg15, Isg20, Itga5, Itpkb, Itprid2, Jdp2, Jmjd1c, Jun, Junb, Kbtbd2, Kcna3, Kctd12,
Klf6, Klf7, Kpna3, Krt20, Lcp1, Lcp2, Lif, Lilrb4a, Lox, Lpin2, Lpl, Lrrfip2, Maff, Mafk, Malat1, Man1a, Map3k8, Map4k3, Mapk6, Marchf7, Marcks, Mbnl1, Mcl1, Mdm2, Metrnl,
Mir155, Mki67, Mmp12, Mmp13, Mmp14, Ifi211, Mndal, Mrc1, Ms4a6b, Ms4a6c, Msr1, Mt2, Mx1, Mx2, Nampt, Nfil3, Nfkbia, Nfkbib, Nfkbiz, Nlrp3, Noct, Nrp2, Nt5c3, Oas1a, Oasl1,
Oasl2, Oser1, Osgin2, Parp14, Pcna, Pde4b, Pdpn, Peli1, Phc2, Phlda1, Pik3ap1, Pim1, Pim3, Pira1, Plagl2, Plau, Plaur, Plek, Plekho2, Plk2, Pmp22, Pnp, Pnp2, Ppp1r10, Ppp1r15a,
Ppp2ca, Psmd8, Ptgs2, Ptprc, Rab12, Rab20, Rab9, Rabgef1, Ralgds, Rap1b, Rars1, Rasa4, Rbm7, Rbms1, Rcan1, Rel, Rgs1, Rhob, Rhov, Rin2, Rnd3, Rnf19a, Rnf19b, Rsad2, Rtn4,
Rtp4, Sap30, Sash1, Sav1, Sdc4, Serpinb2, Serpine1, Sgk1, Sgms1, Skil, Slc11a2, Slc23a2, Slc25a37, Slc38a1, Slc38a2, Slfn2, Smad6, Smim3, Smox, Socs1, Socs3, Sparc, Spp1, Spred1, Sptssa,
Srgn, Srsf5, Stap1, Stk40, Tank, Tgif1, Tgtp1, Thbs1, Timp1, Tiparp, Tmem106a, Tnf, Tnfaip3, Tnfrsf12a, Tnfsf14, Tnfsf9, Top1, Trafd1, Trim25, Tuba1a, Tubb6, Txnrd1, Ubc, Ube2f, Vim,
Yrdc, Zbtb21, Zc3h12a, Zc3h12c, Zfand5, Zfp36, Zfp36l1, Zfp622, Zfp703

Down-regulated or lower (266):
Rps5, Ywhab, Zfp940, Tgfbr1, Tmbim4, Chchd2l2, Dazap2, Ppia, Stk38, Rsrp1, Lgmn, Ccdc136, Pkm, Ucp2, Rps14, Rps23, Ctsd, Sirt7, Pax4, Trpc7, Rps27rt, Dram1, Ninj1, Enc1, Abca1,
Rmnd5b, Limd2, Tmem14c, Fcer1g, Ctla2a, Brk1, Rhog, Cyba, Atp5f1a, Lamtor1, S1pr1, Paip2, Rpl37a, Srsf2, Man2b1, Mpeg1, Icosl, Eno1b, Rbx1-ps, Cep20, Gm12508, Slc25a39, Hmgcl, Cxcr4, C3ar1,
Pf4, Csf1r, Tifa, Dync1i1, Utp3, Rpl8, Cby1, Nadk, Pisd-ps3, Pisd, Gpr84, Gm9905, Zmiz2, Zfp385a, Cxcl16, Msrb1, Cpsf1, Fau, Tspan14, Rps6-ps4, Sowahc, Csf2rb2, Trp53inp2, Sfn, C1qc,
Gm12481, Srsf9, Cox8a, Hhex, Apobec1, Cggbp1, Selenop, P2rx4, Itm2c, Rpl17-ps10, Nfe2l2, Mylip, Sephs2, Casp2, Slc31a2, Hgs, Gm10709, Gm16374, Gsto1, Natd1, Rabac1, Nelfa, Fzd9, Sh3bp2, Gapdh,
GM11237, Kcnj10, Tmem176a, Snx20, Ecrg4, Tmem147, Rpl6, Bcl3, Atox1, Ctnnb1, Rpl13, Pla2g15, Ei24, Hbp1, Sash3, Rps2, Cfl1, Chpf2, Tlr2, H2az2, Asah1, Vamp8, BC017643, Neat1, Spcs2,
Ctsh, Ptgs1, Rgs2, Hmgcs1, Sesn1, Nek9, Emc10, Gm8225, Spata13, Npc2, Ifngr2, Rhoq, Pea15a, Rnf167, Iscu, Mgat4b, Zfp871, Rpl7a, Phf23, Ncf1, AY036118, Pald1, LOC100048552, Cst3, Atp5mj,
Tgfbi, Eif4a2, Ctbp1, Hnrnpa2b1, Macroh2a2, Plekha6, Edar, Xcl1, Atp6v0c, Rps17, AU020206, Rpl38, Laptm4a, Arhgdia, Mcfd2, Snx3, Scn1b, Arhgap45, Txnip, Ppp1r18, Rps12, Akirin1, Mt3, Pygo2, Klhdc3,
Dnajc8, Rsph3b, Dgkz, Pfn1, 1700123K08Rik, Ncf4, Fkbp6, Id3, Gclm, Herpud1, Spi1, Vasp, Egln2, Clec5a, Rpl10, Gabarap, H2-Ab1, Capns1, Cirbp, Vdac2, Eef1a1, Rab8a, Rnf181, Hvcn1, Casp8,
5031439G07Rik, Shisa5, Creg1, Kxd1, Saraf, Cacna1b, Nrros, Tcl1b3, Snrpc, Slc48a1, Gatm, Klk1b21, Stx2, Sting1, Ptpn6, Apoe, Fcrl2, Rack1, Rps15, Emp3, Tmem37, Rpl11, Elane, Inpp5d, Pask,
Colq, Gpx4, Rplp1, Hexa, LOC630855, BC094435, B230219D22Rik, Ndufa3, Gpr65, Tmem176b, Ifnar2, Gm6402, Serf2, Ypel3, Elovl1, 2510009E07Rik, Unc93b1, Lyl1, Hmox1, Tyrobp, Otulinl, Atp6ap1, Psap, Atoh8, Asb6,
Tor4a, Cpa1, Cerk, Naa60, Pitpna, Rpl10a, Icam1, Ppp2r1a, Mat2b, Ctse, Sf3b4, Adgre1, Prkcd, Syngr2, Slc61a1, C1qa
